# PAX5 OE HUMAN GSE44244 CREEDSID GENE 574 UP

Organism: Homo sapiens
Source: ChEA3 benchmark signatures
Content: genes that go up after a single transcription factor is knocked out, knocked down or overexpressed (GEO study)

Genes (541):
KDELR3, PAX6, LGALS3BP, SCOC-AS1, THSD7A, CLU, TERB1, HERC5, LHX2, LBH, PSTPIP2, PRAMEF4, EPSTI1, DRAM1, PLOD2, COBLL1, NPR2, CDYL2, GRIK4, SPTBN1, THY1, SLC43A3, RIGI, RASSF4, GPR55,
C1S, ZNF595, STARD5, SSX5, H2BC21, DPP9, DDX60, TSPAN2, RBM47, TDRG1, TRIM64B, BMP2, CYP2C18, MAEL, SMAD3, SND1-IT1, ZNF226, MFAP5, GPR158, BAIAP2L1, VNN2, FABP6, GDF11, APOD, GCNT4,
AHI1, PMP22, DHRS2, CTSV, SLC7A2, NAA11, FCGR2B, RFPL4A, PXDC1, ERVH48-1, ZMIZ1, ERVFRD-2, SLC9A9, TEX11, TCN2, ACBD7, FRMD4B, ZCCHC12, LY6E, NLGN1, MAL2, OASL, CAPN6, MEIOB, CASTOR2,
AIF1, NPL, IFIT1, PLA1A, IHO1, TIGD7, CMPK2, LTA, DOCK5, STC1, AFF2, SSX6P, SSX3, CASP14, CALD1, ARNT2, TFDP3, CCNA1, PECAM1, RASSF2, BIRC3, FCER1A, TPD52L1, ZPBP2, OAS3,
SPAG6, USP17L6P, PDLIM1, SCML1, SRGAP1, BEST1, SLFN5, NNAT, VCAM1, IFI35, ACSBG1, USP18, TAF7L, ELAPOR1, STRIP2, SSX1, USP17L9P, TUBB2B, SCRN1, CCDC144BP, TMT1A, GSN, CIAPIN1, ABCA12, TM4SF1,
PARP9, IFI44, RBM46, TLCD3A, TENM2, GPR50, MAP2, ALOX15, SNX29, ANKRD20A12P, ZDHHC21, G6PD, GMPR, IL1R1, TMEM140, CNTNAP4, FBXO39, COL14A1, TDRD12, CXCL11, CLIC2, FRMPD3, CCNB3, CXCL10, CD52,
ATP6V0A2, DPY19L2P2, GSPT2, PLXDC2, TC2N, FBN1, SNAI1, LOX, IL6ST, ARHGEF6, TTC28, UCHL1, CXCL16, VAT1L, BAIAP2, SLC22A1, CD226, ECE1, DSE, PLAT, DSCR8, SNX9, RASSF6, GNA15, ROBO1,
H4C8, POPDC2, SSX4, CCL2, CCL28, DHRS3, TAP2, MX1, CD38, GBP2, AKR1C2, NDRG1, POTEF, SLC35F1, CEP112, CCDC146, LIPG, GMFG, EMP2, LUZP4, POTEC, MUCL3, WDR19, PRAMEF14, SPP1,
SPINK2, OAS2, BPIFC, TENM1, OLFM3, SERINC2, EHD3, IDO1, TRIM43B, SULF2, COTL1, SLC5A6, RSAD2, MFGE8, EDDM3B, CCL20, GFPT2, PIEZO2, NEU1, MT1F, TNFRSF10D, LINC00221, IFITM3, SLC12A7, DNM1,
USP17L2, MYO1E, LRRK1, PPP2R3A, ABTB2, TRIM49C, GBP6, COX8C, ZNF486, GPC5, ZNF737, MBD3L2, NCF1, EBI3, GAGE13, CYB5A, SNORD114-3, SAMD9, ZNF717, PAGE2B, CCL22, THBS1, TUFT1, XIRP1, DDIT3,
PLAU, ANKRD26P1, LRRC49, PAK3, TTLL7, H1-0, H2BC11, SPX, FGD6, FILIP1L, IRF8, APOL6, CD69, GPR15, SLC6A6, GCNA, TNFSF4, HIVEP2, TLR5, MEST, TMEM229B, CDKN1A, POTEG, PLAAT4, GAGE12C,
HORMAD1, KLHL13, NFE4, AQP9, CREB5, ENPP2, LAMP3, CR2, PRRX1, KCTD14, ANKRD20A1, CHPT1, ZNF626, SEPTIN10, FMNL3, STMN4, SLC6A4, MDC1, SELL, HHLA2, ANKRD20A8P, SPIB, CPED1, DNAJC15, CYP1B1,
SERPINI1, GABRA5, STAG3, EGR2, HSPB1, PTGS2, SAGE1, CA2, ZNF560, IFIT3, HSPA2, ANKRD22, HAPLN3, CCDC144CP, ETV5, PCDHB5, KDM5B, RHOXF2B, TAAR6, KRT8, IFITM1, GBP5, CPEB4, CDC42EP3, GSTM5,
POTEH, PTK2B, H1-6, POTEB2, TJP1, SYCP2, IRF7, POU2F3, CCDC80, XAGE1B, TESPA1, TMEM138, STAT2, YY2, SHTN1, IL9, KRTAP1-1, XAF1, NXF2B, PLAAT2, C3, LXN, LINC01152, ZSCAN5B, IL33R,
BCL2L11, TRIM69, ADAMDEC1, USP17L20, RBM44, CRLF2, GBP4, AREG, TEX19, DSEL, CPA2, FN1, MAGEA9B, KIAA0040, ZNF506, TNFAIP6, C1QTNF1, GBP3, FCER2, NXN, TRIM2, SERPINE2, SPTLC3, STAT1, FAM106C,
CABYR, ANKRD20A2P, H2AC11, GSTA4, SNX7, H2BC12, TFPI, UBD, LAPTM4B, BRCA2, OR4C6, ZNF136, SPN, SFMBT2, TUBA4A, ZNF391, CDH1, EPB41L5, EFCAB10, IQGAP2, NCF2, ENPP1, RPA4, GAGE1, IL2RA,
NXT2, TUSC3, TDRD6, IFI6, PLS3, H2BP1, TKTL1, LRRTM2, SCIMP, ERRFI1, CIB2, PTGIR, PRR23C, UTS2B, SSX2, CACNA1D, ANXA6, TM4SF19, FAM95B1, IFNG, HOXD10, SUOX, SAMD5, DAZL, RANBP3L,
CDC20B, VSIG1, DHX58, ACOXL, H3C11, SP110, IDO2, DDX60L, SULF1, CHRNA1, TNFRSF9, SLC34A2, PCDHB3, KIF13A, AFAP1-AS1, NDRG2, ERVFC1-1, TTF2, ZNF75A, PARP14, CXCL9, SELENOP, MUC1, IFI44L, PARP12,
IFI27, RIN2, KCNA3, ANKRD20A4P, RAD9B, PCDHB6, EPB41L4A, AVPR1A, BOLL, AGMO, GARIN1B, ALDOC, PRR20A, MYO10, MAGEA3, EPS8, ARHGDIB, GLIS3, TXNIP, PLEKHH2, XKR4, ART3, ENPP5, CAMK2N1, TRIM49D2,
TEX14, SLC4A5, H2BC1, WFDC5, RFPL4B, ATP1B2, PTP4A3, OR2B6, MPP1, CTSH, CTCFL, GALM, FKBP6, MAGEA4, MNS1, GAGE12F, PNLDC1, SSTR2, CNN3, SSX8P, DTX3L, CIART, PMEL, MAGEC1, IL23R,
LGALS8, POPDC3, POPDC1, TIAM1, H3C6, PLSCR1, ZNF134, OTUD6A, IL6, CALN1, GRAMD1C, ARB2BP, MAGEA2B, ALPK2, OAS1, ALOX5, ITGA6, KRTAP19-8, CDCA7L, SSX7, PRAMEF6, CGREF1, GAGE8, BRDT, BDKRB1,
FCGR2A, CPXM1, IL13RA2, TRIM48, SLC6A10P, SDC4, HERC6, APP, ANKRD20A3P, TSPAN15, BTG2, PLK2, BRINP2, TTYH2, PNMA5, TFPI2
